GSE143782 6 V 5 CALCITRIOL HUMAN
Homo sapiens, Enrichr library RummaGEO DrugPerturbations 2025

Study: GSE143782
Set type: genes differentially expressed after treatment with a drug or compound
Resource: https://rummageo.com/

Up-regulated or higher (818):
AAK1 ABAT ABCA1 ABCC10 ABCD3 ABHD2 ABTB3 ACSM6 ACTR10 ACTR2 ADAM9 ADAMTS7 ADGRG6 ADHFE1 AFF4 AGFG1 AGGF1 AGL AGPAT3 AGPS AHNAK2 AHR AKAP11 AKAP12 AKAP13
AKIRIN1 ALDH3A2 ALDOB AMIGO3 AMZ1 ANAPC1 ANKFY1 ANKRD17 ANKRD33B ANKRD42 ANKRD50 ANO5 ANXA5 AP1G1 AP1S3 AP5B1 APBB1 APIP APPBP2 AQR ARFIP1 ARHGAP29 ARHGEF28 ARHGEF38 ARL6IP5
ARL8B ARMC9 ARMCX1 ARMCX3 ARPC5 ASCC3 ATL2 ATP11B ATP2C1 ATP6AP2 ATP7A ATP8A1 AXL B4GALNT2 BBS12 BCL2L2-PABPN1 BDP1 BHLHE41 BIRC3 BLNK BLOC1S6 BLTP2 BLZF1 BMP2 BMP2K
BMPR2 BNIP2 BORCS7 BRCC3 BROX BTBD1 BTBD7 BTBD9 BZW1 C11orf91 C1orf116 C1QTNF5 C3orf52 C6orf120 C6orf62 C8orf48 CA2 CAAP1 CAB39 CACNA2D3 CAPN2 CAPRIN2 CAPZA1 CARMIL1 CARNMT1
CAV1 CAV2 CBX6 CCDC122 CCDC68 CCDC85A CCN2 CCN3 CCNT2 CCNYL1 CD109 CD58 CD59 CD70 CDC27 CDC37L1 CDC42BPB CDC50A CDC50B CDC73 CDKN2AIP CDR2L CEBPZOS CEP126 CEP135
CEP350 CERT1 CFAP300 CFAP57 CFLAR CHD9 CHEK2 CHIC1 CHMP2B CHP2 CHST2 CLCA4 CLCC1 CLCN5 CLDN10 CLEC16A CLMP CMPK1 CMTM6 CMTR2 CNKSR3 CNNM1 CNTN3 COL12A1 COL4A4
COLEC12 COQ10B CP CPM CPNE8 CPPED1 CRK CRYBG1 CRYBG3 CSF1 CSNK1G1 CTBS CTR9 CTSE CTTNBP2NL CXCL6 CXCL8 CYBRD1 CYFIP1 CYP24A1 CYP2B6 CYP2C8 CYP3A4 CYP3A5 CYP7B1
DAB2 DCAF6 DCHS1 DCPH1 DDAH1 DDX60L DENND1B DENND4A DGKH DHRS9 DIPK2A DLG1 DMXL1 DNAAF9 DNAH5 DNAI4 DNAJB14 DNAJC16 DNER DOCK5 DOCK7 DPP8 DPY19L1 DRD1 DYNC1LI2
DYNLT3 EDEM3 EDIL3 EFL1 EFR3A EGFR EIF2AK4 EIF4G3 ELK4 ELOVL4 ELOVL7 ENPEP ENPP5 ENTPD7 ENTREP1 EPHA4 ERBIN ERCC6 ERI1 ERI2 ERLIN2 ETFDH EVC EVI5 EXOC8
EXT2 FAM120A FAM120B FAM135A FAM13B FAM199X FAM222B FAM241A FAM3C FAR1 FARP2 FBLIM1 FBN2 FBXL17 FBXL5 FBXO28 FBXO3 FBXO38 FBXO48 FCHO2 FER FER1L6 FFAR4 FGD4 FGF13
FGFR2 FHIP2A FIG4 FOXE1 FPGT FRK FRYL FSCN3 FUT8 FUT9 FYCO1 FYRD1 G3BP1 G3BP2 GALNT1 GALNT15 GASK1B GBA3 GCC2 GDAP2 GDPGP1 GIPC2 GJA3 GLI2 GLRB
GMFB GNG10 GNPDA2 GOLGA1 GOLGA8K GOLGB1 GOPC GPD1L GPD2 GPR176 GREB1L GSKIP GSTA1 GSTA2 GSTM2 GTF3C1 GULP1 HAUS3 HDAC9 HEATR5A HECTD1 HERC2 HERC4 HIF1A HIF1AN
HIPK1 HIPK3 HMGCLL1 HNRNPH2 HS3ST3A1 HS3ST3B1 HSPA1A HSPG2 HYCC2 IBTK IDE IDS IFNAR1 IFNE IFNGR1 IFT74 IGF2R IGFBP1 IL13RA1 IL18R1 IL6ST IL7 IMPACT INA IPO11
IQGAP1 IRS1 ISCA1 ITCH ITFG1 ITGA2 ITGA6 ITGAM ITGAV ITGB1 ITGB8 ITGBL1 ITPR1 ITSN1 ITSN2 IVD JAK2 JCAD KBTBD12 KBTBD8 KCNJ12 KCNJ15 KCTD1 KCTD21 KDM1B
KIAA0825 KIF13A KIF2A KLF5 KLF9 KLK6 KPNA3 KPNA4 KRABD1 KRT13 KRT7 KTN1 LACC1 LACTB LAMA4 LAYN LCOR LDHAL6A LEPROT LGALS3BP LGR4 LIN7C LMBRD2 LNPEP LNX1
LONP2 LONRF2 LPAR1 LPCAT1 LPP LRAT LRRC8C LRRFIP1 LTN1 MACC1 MACIR MAGED4 MAGI3 MAGT1 MAN1A2 MAN2A1 MAN2B2 MAOB MAP3K1 MAP3K2 MAP4K5 MARF1 MARVELD2 MAST4 MAT2B
MBNL1 MCL1 MFAP3 MGA MIER3 MINDY3 MMAA MMP7 MOB1A MOB1B MOB4 MORC4 MOSMO MRPL19 MTAP MTM1 MTMR9 MUC1 MUC12 MUC16 MUC5AC MUC5B MXRA5 MYO3A MYO6
MYORG MYRFL MYT1 N4BP1 NAA16 NAP1L2 NBPF1 NBPF3 NCEH1 NCOA4 NDN NDUFA2 NECTIN3 NEFL NEK7 NEXN NFAT5 NFIB NHS NIPAL1 NOTCH2 NOTCH2NLB NOVA1 NR3C1 NR3C2
NR5A2 NRAS NRG1 NRIP1 NT5C2 NUDT19 NUPR2 NWD1 OCIAD1 OR51D1 OSMR OTOP3 OXTR PAFAH1B1 PAFAH1B2 PAFAH2 PALM2AKAP2 PALS1 PARD6B PARP4 PCDH7 PCDHGB4 PCDHGB5 PCMTD1 PCSK5
PCYOX1 PDCD4 PDE12 PDE1C PDE5A PDLIM5 PDPK1 PDS5A PDZD8 PEX13 PFKFB2 PGGT1B PHC3 PHKB PIGB PIGN PIGR PIK3R1 PIP5K1B PITRM1 PKN2 PLBD2 PLEKHG1 PLS1 PLSCR1
PMEL PNPLA8 POC1B-GALNT4 POLK POLN POLR2B PPA2 PPP1R3C PPP2R3A PPP3CA PPP3CB PRAG1 PRKAA1 PRKAR2A PRKCSH PRKX PRMT9 PROC PRPF40A PRRG1 PSD3 PTGER3 PTGER4 PTP4A1 PTPN21
PTPRG PUDP PUM1 PURA PXMP2 RAB11FIP1 RAB14 RAB18 RAB27B RAB6D RAB8B RAD17 RAI2 RALGPS2 RANBP2 RANBP6 RAPGEF2 RARRES1 RASAL2 RBM41 RBM43 RBM46 RC3H1 REEP3 REG4
REL REST RIMOC1 RNF103 RNF128 RNF141 RNF145 RNF150 RNF19A RNPC3 RO60 RORA RPE RPE65 RPS6KB1 RRAGC RRM2B RRN3 RSPH3 RSPRY1 RTN4 S100G SAA2-SAA4 SACK1B SAMD12
SAR1B SCAMP1 SCOC SEC14L1 SEC22B SEC23IP SECISBP2L SELENON SELENOP SEMA6A SEMA6D SERINC2 SERPINB2 SERPINB5 SERPINB7 SERPINB8 SERTAD4 SETD7 SETX SGMS1 SGMS2 SGPP2 SH3D19 SH3RF1 SH3YL1
SHLD2 SHOC2 SHQ1 SIAE SIKE1 SLC17A5 SLC25A24 SLC25A34 SLC25A46 SLC30A1 SLC30A10 SLC30A4 SLC30A5 SLC30A7 SLC30A9 SLC34A2 SLC35A1 SLC35A3 SLC35B3 SLC35F3 SLC35F5 SLC36A3 SLC40A1 SLC46A3 SLC4A4
SLC5A3 SLC6A19 SLC6A3 SLC7A2 SLMAP SLTM SMAD3 SMCR8 SMIM14 SMIM15 SMIM32 SNAP23 SNRK SNX14 SOD2 SON SOX21 SP8 SPAST SPG11 SPINK9 SPIRE1 SPMAP2L SPON1 SPRED1
SPTBN1 SREK1 SREK1IP1 STAM2 STAT3 STAT4 STK39 STOM STOX2 STRADB STX12 STXBP3 STYX SUPT20H SVIL SYCP2 SYNC SYNJ2BP SYPL1 SYT12 SYT9 SYTL4 TAB3 TAF13 TAOK2
TBL1XR1 TCN1 TDRP TENM4 TENT2 TEP1 TGFBR2 THBD THRB THSD7A THUMPD1 TIAM2 TIMP2 TJP1 TLR10 TLR4 TM6SF2 TM9SF3 TMED7 TMEM106B TMEM131 TMEM144 TMEM161B TMEM167A TMEM170A
TMEM179 TMEM217 TMEM245 TMEM47 TMEM50B TMEM87B TMIGD1 TMSB15B TNFAIP3 TNFAIP8 TNFRSF11A TNFRSF21 TNFRSF9 TNFSF4 TNPO1 TNRC6B TPMT TPR TRAK2 TRAPPC11 TRIM23 TRIM33 TRIM5 TRIM66 TRIP11
TRIP12 TRMT1L TRNP1 TRUB1 TSPYL1 TSPYL5 TUB TUBA3E TUSC3 TUT7 TWSG1 UBE2D1 UBE2G1 UBL3 UBQLN2 UBR3 UEVLD UGCG UGGT2 UGT1A5 UGT2B15 UGT2B17 UHMK1 UNC5D USP17L2
USP17L7 USP22 USP34 USP38 USP44 USP45 USP9X VAMP7 VANGL1 VGLL3 VNN1 VPS13D VPS26A VPS35 VPS36 VPS37A VPS4B VSTM2L VSTM5 WASHC4 WASHC5 WDFY3 WDR11 WDR26 WDR44
WDR47 WFDC5 WNT7A WSCD1 WWTR1 XKRX XPR1 YAP1 YIPF5 YTHDC2 ZBTB20 ZBTB41 ZC3H13 ZC3HAV1 ZFAND6 ZFYVE16 ZFYVE26 ZMYM1 ZMYM6 ZNF132 ZNF229 ZNF267 ZNF287 ZNF300 ZNF304
ZNF334 ZNF430 ZNF436 ZNF462 ZNF483 ZNF518A ZNF518B ZNF568 ZNF587 ZNF624 ZNF678 ZNF774 ZNF780A ZNF829 ZSCAN12 ZSCAN18 ZSCAN23 ZSWIM6

Down-regulated or lower (351):
ABCB6, ABHD1, ACTR5, AGAP3, AGXT, AIFM3, ANAPC11, ANP32B, ANXA9, ARFGAP1, ARHGEF16, ARHGEF19, ARID3A, ARL6IP4, ASCL2, ASGR2, ASPRV1, ATG101, ATN1, ATP5MC2, AURKA, AXIN2, BLOC1S1, BNIP1, BORA,
BUD31, C12orf57, C1orf35, C1QL4, CABP4, CACNB1, CBFA2T2, CCDC167, CCDC33, CCDC59, CCR1, CD4, CD8A, CDC25C, CDKN2D, CEBPB, CENPA, CEP250, CHAC1, CHCHD2, CHRNA1, CIB2, CIROZ, CLASRP, CLCA1,
CMC2, CNPY3, COMTD1, COPS6, COX6A1, COXFA4L2, CPSF4, CRACR2A, CRIPTO, CST1, CST2, CST4, CTSV, CXXC5, CYP11A1, DACH1, DAZAP1, DCAF15, DDN, DDX11, DEFA6, DLGAP4, DNASE1L2, DPEP1, DPM1,
DUSP2, DYNLRB1, EHMT2, EIF2S2, EIF4EBP1, ELF5, ELOC, ENO3, EPHB2, ERLN, ETV4, F13A1, FANCE, FANCG, FBRSL1, FBXL15, FBXL6, FMC1-LUC7L2, FMNL3, FOXA3, GAREM2, GET4, GFRA3, GGT7, GID8,
GIGYF1, GNAS, GNB1L, GPHRB, GPR3, GRIK4, GRK2, GSE1, GTF2IRD1, GTF3A, GTPBP3, GZMB, H1-10, H2AC19, H2BK1, HAUS5, HAX1, HDGFL2, HEY1, HEY2, HINT1, HJURP, HNRNPA1L3, HOXA10, HOXB4,
HPN, HSD11B2, HSF4, HSPB1, IGDCC4, IGF1, IGFBP2, IGFBP4, IL2RB, IL34, INHBC, IRF4, ISX, ISY1-RAB43, KAZALD1, KCNH2, KIF22, KIFC1, KIZ, KLHDC8B, KRT23, KRT39, KRTAP3-3, LAG3, LAPTM5,
LARGE2, LARP6, LEF1, LHX6, LIME1, LIN7B, LNX1, LRMDA, LRRC10B, LRRC2, LRRC74A, LSM14B, LSM2, LSM7, LSP1, LTBR, LTF, MACROD1, MAP4K2, MAPK10, MFAP2, MISP3, MLF2, MLLT6, MMAB,
MMP11, MRPL11, MRPL13, MRPL34, MRPL48, MRPL51, MRPS34, MSX1, MT1A, MTARC1, MVB12B, MX2, MXD3, MYBL2, MYG1, MYMX, MZT2B, NAB2, NABP2, NANOGP8, NANOS3, NDUFB11, NDUFB4, NDUFB9, NECAB3,
NECTIN4, NELFCD, NELFE, NEURL2, NFE2, NOL6, NPM3, NR2F1, NR4A1, NSMCE4A, NT5C, NXPH3, OPLAH, OTX1, PAFAH1B3, PBX4, PCBD1, PCBP2, PCDHB12, PCIF1, PDAP1, PFDN4, PFDN5, PHB2, PIGU,
PITX1, PITX2, PLCG2, PLEKHG5, POLR2I, POLR2J, POP7, POU2F2, PPIA, PPP1R35, PREB, PRPF40B, PRRT1B, PSMA2, PSMA7, PSMB2, PSMG3, PTCD1, PTCH1, PTMA, PTMS, PTTG1, RAB3IL1, RALY, RASGEF1C,
RASGRP2, RBBP8NL, REX1BD, RGS14, RHBDL1, RHBG, RHEB, RHEBL1, RHOT2, RNASE7, RNASEH2A, RNF114, RNF126, RNF187, ROMO1, RP9, RPA3, RPL6, RPN2, RPP21, RPS19BP1, RPS21, RUNX3, S100A7, SAE1,
SAMD3, SAXO4, SELENOH, SEM1, SERPINH1, SFSWAP, SH2D6, SHMT2, SKAP1, SLC17A9, SLC35H1, SLC3A2, SLC52A2, SLC6A6, SLC7A6OS, SLCO4A1, SMARCB1, SMIM45, SMOC2, SMPD4, SNAI1, SNRPA1, SNRPC, SNRPF, SNTA1,
SORBS3, SRSF9, SSBP4, STRIT1, SYNGR1, SYT7, TAMALIN, TAS2R20, TBKBP1, TBX1, TEAD4, TESMIN, TFAP4, TGIF2, TGIF2-RAB5IF, TH, THSD8, TLX1, TMCO6, TMEM176A, TMEM255B, TMEM270, TMEM39B, TMEM52, TMEM63C,
TNN, TPX2, TSPEAR, TSPYL2, UAP1L1, UBE2C, UBE2S, UQCC1, UQCC3, UQCRHL, URGCP-MRPS24, USP25, VWA2, VWF, WFS1, WIZ, YDJC, ZCRB1, ZIC5, ZNF219, ZNF251, ZNF335, ZNF385C, ZNF541, ZNF579,
ZNF768
